Essential Hypertension C0085580 rat GSE1675 sample 412
Rattus norvegicus, Enrichr library Disease Perturbations from GEO

Study: GSE1675
Set type: genes differentially expressed in disease samples or models against controls
Resource: http://www.ncbi.nlm.nih.gov/geo/

Up-regulated or higher (299):
Psmb4 Bckdha RT1-Cl Nr4a2 Cstb RT1-CE12 Ftl1 Nrcam Pfkp Flot2 Phgdh Mrpl23 Hspa1a Rpl31 Rps15 Akr1c14 Hsp90aa1 Rps6ka1 Rpl22 Inha Nr1d1 Phb2 G6pd Slc4a2 RT1-T24-4
Cox7a2 Akr1b1 Rps3 Ctbp1 Gclc Eif4a2 mt-Nd1 Nr5a1 Cyb5a Man2c1 Taldo1 Sdha Gsto1 Cpt1a Cyp4f6 Ndufb4 Nucb1 Ino80e Hyou1 Dnaja2 Ddr1 Mgst1 Cfl1 Srpk2 Cyp11b3
Ppp1cc Rps5 Natd1 Junb Jund Rpsa Acaa2 Apoe Pnpo Rbck1 Echs1 Sh2d4a Cdc37 Prdx1 Rpl15 Cacna2d1 Canx Eno1 Polr3k Insig1 Fat1 Dusp6 Aldh2 Psmb2 Snrpn
Tmem205 Rpl8 Gnb2 Alad Myl12b Gas5 Svbp Akr1c3 Gstm1 Sfrp4 Gsta4 Tuba1b Paics Nr4a1 Eaf1 Sptlc1 Prlr Acsl4 Hspa1b Hes1 Gapdh Aldoa Lrrc59 Zfp706 Cox4i2
Cyth2 Btg1 Spry1 Rt1-ec2 Igfbp2 Tufm Itm2b Creg1 Ptgr3 Acads Rdh16 Mdh2 Bcan Pdyn Ces1dl1 Gstt1 Rasl11b Hp Cd59b Hspd1 Ndufb5 Eef2 RT1-A3 Cox7a2l mt-Nd2
Ctsb Psmc1 Arf6 RT1-DOa Man1a1 Mgp Gsta1 Ppia Slc7a1 Mfge8 Podn Pex1 Grb14 HIAT1 Rps27a Lamb2 Slc41a3 Pebp1 Ptgs1 Tsc22d1 Sqstm1 Tmem53 HSD3B Il4r Atp5mc1
Ndufb9 Prdx6 Eif3d Atp5po RT1-A Atp6v0c Hsd11b2 Irs2 Pgam1 Gas6 Nudt4 Map2k2 Rab11fip3 Tecr Trappc6b Cyp2b1 Ldlr Calm2 Ppt2 Ddt Pomp Prkar2b Slc25a3 Coro1b Mmp14
Hsp90ab1 Rad23a Idh1 Nubpl Cwc25 Nr0b2 Ppp1r10 Rgcc Rpl12 Tpt1 Pex14 Gm2a Atic Slc3a2 Aldh1l1 Cyp2a3 Rpl5 Odc1 Txn2 Ptgr1 RT1-CE16 Nptn Rpl8l1 LOC100361879 Ak3
Dnajb1 Bax Polr3a Slc27a1 Hsp90b1 Adh1c Psap Rps2 Pacs1 Nme2 Slc6a6 Emb Cpt2 mt-Nd5 Cebpb Ephx1 Calr Lgals3bp Me1 Flot1 Nr4a3 Zfp36l1 Tmed10 Iqsec1 Tomm6
Acta2 Cbfb Grn Rplp0 Ptp4a1 Sod1 Mif Timp3 Rpl26 mt-Co2 Cpd Hadha Akt2 Ybx1 Zfand6 Ubc Mrfap1 Gpd1 Ints6l Slc25a11 Atp5f1c Rps26 Napa Fgf7 mt-Nd4
Cpe Gdi2 Fdxr Alas1 Micos13 Oas1a Nr0b1 Decr1 Rpl18 Ppt1 Grb10 Ywhaz Prdx2 Comt Olr1469 Rpl18a Pkm Rab10 Gdi1 Scamp1 Ndufc1 RGD1562378 Ctsd Tmbim6 Atp5mc2
Mylk2 Atp5pb Ywhaq Dad1 Pla2g4a Spp1 Vamp3 Vps45 Fosl2 Dbp Metrnl Soat1 Rps7 Rab7a Cops7a Gns RT1-CE15 Akr1a1 Hibadh Ppp1r15a Slc25a4 Ginm1 Serp1 Cox4i1

Down-regulated or lower (300):
Acadm, Acat2, Actg1, Acy1, Adgrl1, Alas2, Alox15, Anxa2, Anxa5, Ap2m1, Apbb3, Apex1, App, Aprt, Arhgap1, Arsb, Ass1, Atp5f1b, Atp5pd, Auh, B2m, Bex3, Blvra, Bsg, C1r,
C4a, C4b, Ca3, Calu, Cbr1, Cbx1, Cd151, Cd36, Cd63, Cd74, Cdc42, Cdo1, Cfb, Cfd, Cidea, Clu, Cmtm6, Col1a1, Col1a2, Col3a1, Col5a1, Cox5a, Cox6a1, Cox7b, Cox8a,
Mcpt1, Crip2, Csrp2, Cst3, Ctps2, Ctsh, Ctss, Cxcl14, Cyc1, Cyp11a1, Cyp11b1, Cyp1b1, Cyp21a1, Cyp27a1, Dbh, Dbi, Dcn, Ddx3x, Ddx42, Ddx46, Dgat1, Dgka, Dhcr7, Dkc1, Dlk1,
Dusp1, Dynll1, Eif3b, Eif4g2, Eif5, Eln, Ezr, Fabp4, Fam234a, Fasn, Fau, Fdx1, Fh, Fhip2a, Fos, Fth1, Gabarap, Gde1, Glul, Glycam1, Gnai3, Gnas, Gnb5, Got1, Gpx4,
Grifin, Grk6, Grpel1, Gstt2, Gucy2d, H19, H2az1, Hao2, HBA1, Hbb-b1, Hnrnpa3, Hnrnpk, Hsd3b2, Hspa8, Hspb1, Hspe1, Huwe1, Id1, Id2, Id3, Idh2, Il18, Irf1, Itga1,
Jun, Kcnh3, Klkb1, Lck, Ldhb, Lgals1, Lgals3, Lipa, Lipe, Litaf, Hbbl1, LOC100360507, LOC100361259, LOC100362049, LOC683399, Rpl32l3, Rpl23a-ps20, Ly6c, Map1lc3a, Mdh1, Mgll, Mgst2, Mgst3, Mia, Morf4l2,
Mpc1, Mpst, Mrpl11, Msmo1, mt-Atp6, mt-Co1, mt-Cytb, Mybpc1, Myc, Myh9, Myl6, Myl6b, Naca, Ndrg2, Ndufa5, Ndufb10, Ndufb8, Ndufc2, Ndufv2, Nfe2l2, Nfkb1, Nfkbia, Ninj1, Nnt, Npy,
Nucleolin, Oaz1, OLR1696, Oxnad1, P4hb, Pabpc4, Park7, Pck1, Pcolce, Pcyt2, Pde2a, Pdia6, Pitx3, Plagl1, Plin2, Plrg1, Pnmt, Ppif, Ppp1ca, Ppp2r5a, Prkaca, Prkar1a, Prkcd, Psmd11, Ptgir,
Ptma, Pttg1ip, Rab13, Rab5b, Rabggtb, Rack1, Rapgef4, Rchy1, Reep2, Reln, Resp18, Cd36l1, Rhob, Rnaseh2a, Rpl10, Rpl10a, Rpl17-ps1, Rpl21, Rpl24, Rpl27a, Rpl28, Rpl36, Rpl37, Rpl4, Rpl41,
Rpl7a, Rpl9, Rplp2, Rps11, Rps12, Rps14, Rps16, Rps17, Rps18, Rps19, Rps21, Rps23, Rps25, Rps29, Rps3a, Rps6, Rps8, Rps9, RT1-A2, RT1-Ba, RT1-Bb, RT1-Da, RT1-Db1, S100a10, Scarb1,
Scd, Sdcbp, Sec31a, Sec61b, Serpinh1, Slc22a5, Slc25a30, Slc25a5, Slfn2, Slx9, Snrpel1, Sod3, Sparc, Spint2, Sqle, Srsf5, Star, Stk24, Sub1, Sult1a1, Tap1, Tars1, Tex261, Thrsp, Tmem259,
Tmsb10, Tmsb4x, Tnfrsf1a, Tp53, Tpi1, Trap1, Tspo, Tst, Tuba1a, Tuba1c, Tubb5, Tubb4b, Txnip, Uba52, Ube2j2, Ucp2, Uqcr11, Uqcrc2, Urod, Use1, Vim, Xdh, Ybx3, Ywhah, Zfp36,
Zfp580
